# IPO9

Organism: Homo sapiens
Source: Harmonizome dataset CM4AI KOLF21J CRISPRi Gene Perturbation Atlas
Set type: gene perturbation
Association: gene-gene perturbation associations by differential expression of gene A following perturbation of gene B
Measurement: gene expression by RNA-seq

importin 9.  (NCBI Entrez Gene Database, 55705)

Increased expression (225):
TAS2R39, NANOS2, NANOS3, FGL2, CD160, ZNF664, PDYN, IRAK4, DPEP2, TCHH, TRPC4, OR52A5, SLC26A1, AKR7L, HBA2, P2RY6, CDK5RAP1, SLFN11, SLC6A18, ENPP6, INHBB, NYAP2, CLEC12A, PARP3, MRPL53,
GJB1, CRX, PRSS36, KIF2B, NPIPA8, WNT8B, SPINK13, ZNF155, TAS2R13, MYO10, UBE2NL, SMIM5, RPS6KA4, OR1L8, UCP1, CSTL1, KCNJ1, DMRTC1B, RSPO3, TAL2, LIM2, PECAM1, HCRTR2, FSCN2, RPEL1,
ATP13A4, OR56B2, STX11, KRT80, CEACAM8, TBC1D3L, OR6F1, IQCF1, C10orf53, DOK7, ZNF441, SPATA22, OR2T8, RCVRN, CLDN14, CIMIP4, LY6S, RPS21-DT, PRRT1B, C17orf113, GMCL2, SEPTIN14, ERVW-1, HAO2, SUCLG2,
GATA1, GATA4, CCZ1, MRPL1, OR51B5, HPR, MAG, OR9H1, FGFRL1, TMEM91, PCDHA8, PCDHA7, DMBX1, TPTE, PGC, CSAG3, SYT15, MS4A3, ZNF681, WNT9B, NPIPB8, GCFC2, BARX2, C1QTNF2, APOBEC4,
FOXD1, NOG, MAB21L3, IRGM, PCDHGA3, MCCD1, IL40, COMP, SEC14L5, KISS1, THBD, KLK15, PSKH2, IL36R, NIPAL4, EDN3, NXNL1, RSPH10B2, RAD51D, GET4, LCN1, AMOTL1, SLC7A9, WFDC9, HAVCR1,
KLK11, CATIP, ZFP92, DND1, CYP2D6, MYLK2, MOBP, FAIM2, PCDHAC2, OPALIN, ZNF831, GOLGA8M, CFB, HNRNPA1, CTSZ, CTSW, SST, KLK2, TBX1, IL9R, DCK, DCTN3, ARL13A, TPCN1, NT5C1B,
TAGAP, ITGA8, INTS2, SDSL, TMPRSS13, ATP6V0D2, CIB3, PIK3R6, APOL3, WFDC10A, CLCA4, DEFB134, HHIPL2, RNF141, PADI1, BANF2, GPAT2, NWD1, BOLA2, FGF6, NR2F1, NPR3, MEIG1, TMEM52B, OR14A2,
CDC14B, PXT1, DCSTAMP, STMND1, ARFGEF1, ADGRF5, CLEC7A, MBOAT4, NPPA, ITGBL1, GLYATL3, DLG5, CTCFL, CD27, GAL, AP1S3, SPDYE3, DHX57, RHOBTB1, TRA2A, GIT2, NAT9, UTP14A, PRR14, HMCN2,
SLC37A1, KATNA1, GUCY2C, ZNF215, STMP1, VDAC3, NTN4, PPOX, NUCB2, PSPC1, TRIM44, ZNF444, RPS6KB1, TMEM240, PLCL2, KPNA4, BCL11B, FBXO44, MZT1, SF3B4, RAD51C, ATP5PO, AARS2, PHLDB2, HAUS6

Decreased expression (100):
- ZNF875 (zinc finger protein 875)
- SMAP2 (small ArfGAP2)
- MTBP (MDM2 binding protein)
- TSGA13 (testis specific 13)
- TCF7L2 (transcription factor 7 like 2)
- C1orf198 (chromosome 1 open reading frame 198)
- GYPB (glycophorin B (MNS blood group))
- KCNRG (potassium channel regulator)
- BHLHE40 (basic helix-loop-helix family member e40)
- KCNE1 (potassium voltage-gated channel subfamily E regulatory subunit 1)
- ELMO1 (engulfment and cell motility 1)
- CORO6 (coronin 6)
- UTRN (utrophin)
- TMC8 (transmembrane channel like 8)
- TLDC2 (TBC/LysM-associated domain containing 2)
- EBI3 (Epstein-Barr virus induced 3)
- DEF6 (DEF6 guanine nucleotide exchange factor)
- EPS15 (epidermal growth factor receptor pathway substrate 15)
- IZUMO3 (IZUMO family member 3)
- UCN (urocortin)
- DNAI7 (dynein axonemal intermediate chain 7)
- OTOS (otospiralin)
- SLC2A5 (solute carrier family 2 member 5)
- TAF1A (TATA-box binding protein associated factor, RNA polymerase I subunit A)
- INSIG2 (insulin induced gene 2)
- CCDC43 (coiled-coil domain containing 43)
- MMD2 (monocyte to macrophage differentiation associated 2)
- COX8C (cytochrome c oxidase subunit 8C)
- CHEK2 (checkpoint kinase 2)
- PSME4 (proteasome activator subunit 4)
- OPCML (opioid binding protein/cell adhesion molecule like)
- NHLRC1 (NHL repeat containing E3 ubiquitin protein ligase 1)
- SLC22A25 (solute carrier family 22 member 25)
- TSGA10IP (testis specific 10 interacting protein)
- PLCXD3 (phosphatidylinositol specific phospholipase C X domain containing 3)
- SPDYE6 (speedy/RINGO cell cycle regulator family member E6)
- AGTR1 (angiotensin II receptor type 1)
- TXN (thioredoxin)
- ADRA2A (adrenoceptor alpha 2A)
- LRRC1 (leucine rich repeat containing 1)
- CRYBA1 (crystallin beta A1)
- TMIGD2 (transmembrane and immunoglobulin domain containing 2)
- GOLGA8T (golgin A8 family member T)
- FZD9 (frizzled class receptor 9)
- NRIP3 (nuclear receptor interacting protein 3)
- LIN28A (lin-28 RNA binding posttranscriptional regulator A)
- LCN2 (lipocalin 2)
- HCLS1 (hematopoietic cell-specific Lyn substrate 1)
- PRSS51 (serine protease 51)
- ZHX3 (zinc fingers and homeoboxes 3)
- OR56A4 (olfactory receptor family 56 subfamily A member 4)
- CRCP (CGRP receptor component)
- LPAR6 (lysophosphatidic acid receptor 6)
- TICAM2 (TIR domain containing adaptor molecule 2)
- TTC29 (tetratricopeptide repeat domain 29)
- LAMP3 (lysosome associated membrane protein 3)
- MT1A (metallothionein 1A)
- CASQ1 (calsequestrin 1)
- PDCL (phosducin like)
- TSNAXIP1 (translin associated factor X interacting protein 1)
- UFM1 (ubiquitin fold modifier 1)
- SIPA1L2 (signal induced proliferation associated 1 like 2)
- IPO9 (importin 9)
- TRPM3 (transient receptor potential cation channel subfamily M member 3)
- C6orf62 (chromosome 6 open reading frame 62)
- EED (embryonic ectoderm development)
- MRPL3 (mitochondrial ribosomal protein L3)
- GOLGA2 (golgin A2)
- BRD10 (bromodomain containing 10)
- AP5S1 (adaptor related protein complex 5 subunit sigma 1)
- SMG9 (SMG9 nonsense mediated mRNA decay factor)
- ZMYM3 (zinc finger MYM-type containing 3)
- ATP2A3 (ATPase sarcoplasmic/endoplasmic reticulum Ca2+ transporting 3)
- HDAC5 (histone deacetylase 5)
- USP54 (ubiquitin specific peptidase 54)
- PPP1R18 (protein phosphatase 1 regulatory subunit 18)
- PLEKHJ1 (pleckstrin homology domain containing J1)
- ISG20L2 (interferon stimulated exonuclease gene 20 like 2)
- ALKAL2 (ALK and LTK ligand 2)
- LONRF1 (LON peptidase N-terminal domain and ring finger 1)
- MED13L (mediator complex subunit 13L)
- EVC2 (EvC ciliary complex subunit 2)
- CDK13 (cyclin dependent kinase 13)
- SLC2A9 (solute carrier family 2 member 9)
- HCST (hematopoietic cell signal transducer)
- NCAPH2 (non-SMC condensin II complex subunit H2)
- CNOT2 (CCR4-NOT transcription complex subunit 2)
- MAP2K4 (mitogen-activated protein kinase kinase 4)
- DAZL (deleted in azoospermia like)
- USO1 (USO1 vesicle transport factor)
- NEFL (neurofilament light chain)
- PGPEP1 (pyroglutamyl-peptidase I)
- MTMR12 (myotubularin related protein 12)
- MAPT (microtubule associated protein tau)
- WDFY1 (WD repeat and FYVE domain containing 1)
- TPRA1 (transmembrane protein adipocyte associated 1)
- NAGA (alpha-N-acetylgalactosaminidase)
- KCNH3 (potassium voltage-gated channel subfamily H member 3)
- PON3 (paraoxonase 3)
- MT1H (metallothionein 1H)
